Organism: Homo sapiens
Source: Enrichr library RummaGEO DrugPerturbations 2025
Set type: genes differentially expressed after treatment with a drug or compound
Resource: https://rummageo.com/

Up-regulated or higher (740):
AATF, ACBD7, ACD, ACOD1, ACSS1, ACTG2, ACTL6A, ADISSP, AGMAT, AGO2, AGPAT5, AHCTF1, AJAP1, AKNAD1, ALG10B, ALKBH4, ALPP, ANAPC7, ANK1, ANKRD18A, ANKRD35, ANLN, ANP32E, ANXA2, AP1M1,
APOBEC3A_B, ARHGAP11A, ARHGAP22, ARHGAP33, ARHGEF39, ARHGEF40, ARL17B, ARL6IP6, ARPIN-AP3S2, ARSI, ASF1B, ASPHD1, ASPM, ATAD3A, ATAD3B, ATF7IP2, AUNIP, AURKB, BANF1, BARD1, BAZ1B, BCCIP, BCL2A1, BCL2L12, BDKRB1,
BIRC5, BLM, BORA, BRCA1, BUB1, BUB1B, BUB3, BUD13, C16orf46, C21orf58, C2CD2, C2CD4C, C6orf52, CACYBP, CALB1, CARD10, CASP3, CASP8AP2, CAV1, CCAR1, CCDC12, CCDC15, CCDC150, CCDC18, CCDC190,
CCDC3, CCDC34, CCDC85C, CCDC86, CCL2, CCL7, CCNA2, CCNB1, CCNB2, CCNE2, CCNF, CCP110, CCT2, CCT4, CCT6A, CCT7, CDA, CDC20, CDC25A, CDC25B, CDC25C, CDC45, CDC6, CDCA2, CDCA3,
CDCA4, CDCA5, CDCA7, CDCA8, CDK1, CDK11B, CDK15, CDK5RAP2, CDKN2C, CDKN2D, CDKN3, CDT1, CENPA, CENPE, CENPF, CENPH, CENPK, CENPM, CENPN, CENPO, CENPU, CENPW, CEP128, CEP192, CEP55,
CEP57L1, CEP72, CEP89, CETN3, CFAP210, CFAP298-TCP10L, CHAC2, CHAF1B, CHCHD2, CHN1, CHRFAM7A, CIP2A, CKAP2L, CKAP5, CKLF, CKS1B, CKS2, CLN6, CLOCK, CLSPN, CLUH, CMIP, CMSS1, CNOT9, CNRIP1,
CNTRL, COA6, COASY, COPS6, COQ2, COX8A, CPB2, CPNE2, CPSF2, CRCP, CSE1L, CSF2, CSPG4, CSPP1, CWF19L1, CYB5R2, CYP26B1, DAZAP1, DBF4, DBF4B, DCLRE1B, DCLRE1C, DDIAS, DDX11, DDX39A,
DDX54, DDX55, DEK, DENND2A, DEPDC1, DHDDS, DHFR, DHX33, DHX9, DKC1, DLGAP5, DNAJC5, DNAJC9, DNMT1, DOCK10, DONSON, DPF1, DPP9, DPYSL3, DRAP1, DRC10, DSCC1, DTYMK, DYNC2I2, E2F1,
E2F2, E2F8, EBNA1BP2, EEIG2, EFHD2, EIF1AX, EIF4A3, EIF4G1, EIF5AL1, ELAVL1, ELK4, EME1, ENO1, ENOSF1, ERCC6L, ERI2, ERRFI1, ESCO2, ESPL1, ETV4, EVI2A, EXO1, EXOSC10, EXOSC2, EZH2,
FAAP24, FAM161A, FANCB, FANCC, FANCD2, FANCE, FANCG, FANCI, FARSA, FBL, FBXO43, FBXO48, FBXO5, FIGNL1, FKBP3, FKBP4, FKBP5, FOXM1, FOXQ1, FRMD1, FSCN1, FUBP1, FUS, GALK1, GAR1,
GAS2L3, GEMIN4, GEMIN6, GEN1, GGCT, GINS1, GINS2, GINS3, GINS4, GJD3, GLE1, GMPS, GPR157, GPSM2, GRK6, GRWD1, GSDMC, GTSE1, H2AC11, H2AX, H2AZ1, H2AZ2, H3C7, HAS2, HASPIN,
HAT1, HAUS8, HDGF, HELZ2, HHIPL1, HID1, HIRIP3, HJURP, HMGA1, HMGB1, HMGB2, HMGN2, HMMR, HNRNPA1, HNRNPA2B1, HNRNPA3, HNRNPC, HNRNPD, HNRNPF, HNRNPH1, HNRNPH3, HNRNPL, HNRNPM, HNRNPUL1, HPDL,
HPRT1, HROB, HSH2D, HSP90AA1, HSPA12A, HSPD1, HSPE1, ICAM5, IDH3A, IFRD2, IFT25, IL17RE, ILF3, ILKAP, IMPDH1, ING5, IQGAP3, IRF2, JPT2, KCNH2, KCNIP4, KCNN2, KDELR2, KDM2B, KHK,
KHSRP, KIF11, KIF14, KIF15, KIF18A, KIF18B, KIF20A, KIF20B, KIF22, KIF23, KIF24, KIF2C, KIF4A, KIFC1, KLF9, KNL1, KNOP1, KNSTRN, KPNA2, KPNB1, KRI1, KRT15, KRT80, KRTAP1-1, KRTAP2-3,
LBR, LCN12, LETM1, LILRA2, LIN54, LIPE, LMNB1, LMNB2, LRIF1, LRR1, LRRC37A2, LRRC46, LRRD1, LRTM3, LSM2, LSM4, LSM5, LSM6, LYAR, LYPD6, LYPD6B, MAD2L1, MAD2L2, MAMSTR, MAP3K14,
MASTL, MB21D2, MBNL1, MBOAT1, MCM3, MCM4, MCM5, MCM6, MCM7, MCM8, MELK, MEOX1, MESP2, METTL13, MFSD2A, MICAL3, MIS12, MIS18A, MIS18BP1, MKI67, MND1, MNS1, MPHOSPH9, MPIG6B, MPP2,
MPP4, MRGPRF, MRPL12, MRPL16, MRPL17, MRPL51, MRPS5, MRTO4, MSH5, MSH6, MTBP, MTCL1, MTFR2, MTHFD1, MXD3, MYBL2, MYO19, MZT1, NAA15, NAA16, NABP2, NANS, NASP, NCAPD2, NCAPG,
NCAPG2, NCAPH, NCAPH2, NCBP1, NCLN, NCOR2, NDC1, NDC80, NEDD1, NEIL3, NEK2, NEK4, NELFB, NEMP1, NETO1, NFKBIE, NHP2, NIN, NKX2-6, NOL11, NPTX2, NRAS, NRM, NSD2, NSMCE4A,
NSUN6, NT5DC4, NTF3, NTNG2, NUCKS1, NUDC, NUDCD2, NUDT1, NUDT15, NUDT21, NUF2, NUP107, NUP153, NUP155, NUP35, NUP37, NUP58, NUP62, NUP85, NUSAP1, OAS3, ODF2, OR2C3, OR4F17, ORC6,
OSBP2, OSGEPL1, PA2G4, PABIR2, PAGR1, PAICS, PAK4, PARP1, PARPBP, PAX3, PBK, PCLAF, PCNT, PDAP1, PDCD5, PDE7B, PDS5B, PEG10, PFAS, PFDN6, PGAM5, PHF19, PHLPP2, PHRF1, PIF1,
PIMREG, PKMYT1, PKN3, PKP4, PLK1, PLK4, PLP2, POC1A, POLA1, POLD1, POLD2, POLD3, POLE2, POLE3, POLK, POLR1A, POLR3G, POP7, PPM1G, PPP1CA, PPP5C, PRC1, PRIM1, PRIMPOL, PRPF4,
PRPS2, PRR11, PRR5, PRRC2A, PSMC3IP, PSMD12, PSMG4, PTBP1, PTGES3, PTMA, PTTG1, PUS7, PYDC1, R3HCC1, RAB33B, RAB8A, RACGAP1, RAD21, RAD21L1, RAD51, RAD51C, RAD51D, RAD54B, RAD54L, RAD54L2,
RAI1, RANBP1, RANGAP1, RAVER1, RBBP7, RBL1, RBM15, RBPMS2, RCC1, RECQL4, REEP4, REXO5, RFC2, RFC3, RFC4, RFC5, RFWD3, RGN, RIMBP3, RMI1, RNASEH2A, RNF168, RNF26, RPA3, RPL22L1,
RPL39L, RRM1, RRM2, RRP1B, RTL3, RTTN, RUMY2, RUVBL2, S100A3, SACK1D, SACS, SAPCD2, SART1, SCLT1, SCLY, SCML1, SCML2, SEC14L3, SEMA4D, SERBP1, SERPINB2, SF3A2, SF3A3, SFMBT1, SFPQ,
SGO1, SGO2, SH2D5, SHCBP1, SIM2, SIPA1L3, SKA1, SKA3, SLBP, SLC19A1, SLC25A10, SLC25A22, SLC25A5, SLC29A1, SLC34A2, SLC35E4, SLC37A2, SLC5A6, SLIT2, SMC3, SMC4, SNRNP40, SNRPA, SNRPA1, SNRPB,
SNRPD2, SNRPG, SOX11, SPAG5, SPATA31E1, SPC24, SPC25, SPDYE18, SPIN4, SRGAP2, SRSF1, SSRP1, STIL, STOX1, SUN2, SUV39H1, SUV39H2, SUZ12, SYNCRIP, SYT3, TACC3, TAF15, TAGLN2, TCERG1, TCF19,
TCOF1, TCP1, TEDC1, TEDC2, TESMIN, TEX30, TFDP1, THAP10, THOC3, THOP1, TIAM2, TICRR, TIGD7, TIMELESS, TIMM21, TIPE1, TIPIN, TK1, TM4SF1, TMED7-TICAM2, TMPO, TNFRSF19, TOE1, TOP2A, TOP3A,
TOPBP1, TP53RK, TPI1, TPMT, TPX2, TRAIP, TRERF1, TRIM56, TRIP13, TRMU, TROAP, TRPA1, TSEN54, TTC21B, TTC9C, TTF2, TTI1, TTK, TTLL4, TUBA1B, TUBA1C, TUBB, TUBB4B, TUBGCP4, TYMS,
TYSND1, U2AF2, UBE2C, UBE2T, UBQLN4, UCHL5, UGCG, UHRF1, UNG, USP1, USP13, USP32, USP37, UTP18, UTP20, VARS1, VRK1, WAPL, WDR4, WDR54, WDR62, WDR76, WNT7B, WRAP53, XPO1,
XPO4, XRCC2, XRCC3, XRCC6, XTBD1, YEATS4, ZC3H18, ZNF219, ZNF273, ZNF341, ZNF492, ZNF695, ZNF714, ZW10, ZWILCH

Down-regulated or lower (523):
NALF1, GFPT1, TNFRSF21, CHRNA9, ABCB5, LEPROT, NEK6, NPC2, PTTG1IP, ANO6, RHBDD2, SERINC5, CSGALNACT1, EMC10, NHSL1, SRPX, SLC38A7, KIAA1755, ZMYND11, ITGB5, AVPI1, GAB2, ZKSCAN1, FST, GSTM5,
ASAH1, TOM1, CLIP3, APLP2, RNF38, LRRC32, BMP3, ISYNA1, CSRNP2, ISCU, SUMF1, PLXNB1, CREBRF, FCGRT, TNFRSF10C, BCL2L1, ATP2C1, MMP14, TMEM98, SNRPN, SLC7A8, HEXB, MACO1, SFTPA2, TBX10,
RRAGB, HOMER2, PACS2, FRAS1, TMEM129, SELENOP, TBX18, TEN1, NOTCH3, EEA1, SLC49A4, PTPRU, MGP, CRYM, GUCY2C, TCF21, PCDHGA4, PPIC, CMTM3, GPC4, ZSWIM5, GSTK1, DOCK6, ZNG1E, VPS41,
AGPAT4, SRPX2, FEZ2, ZNF610, PTPN21, CTTNBP2NL, DGKI, RELN, DPP4, NEGR1, TMEM179B, PHLDA3, EPHA6, THBS3, HDHD2, PARM1, CALCRL, OSBPL8, PLXNB2, GLG1, ITM2B, SEMA5A, HIBADH, TUSC3, FRY,
LEF1, PRSS51, CLCN7, KDM6B, PNPLA8, DOK6, SNCAIP, ALDOC, PLXDC2, MFAP2, CTSA, ECM2, CHORDC1, PTH1R, LTBR, ATP13A2, RNF11, CCDC93, GPNMB, OS9, HPS1, GNS, LACC1, BCAS3, VPS9D1,
DNASE2, ARL8B, DUSP10, TSC22D1, FBXO44, RASGEF1B, ATOSB, ZNF33A, CFAP73, LLGL1, ATG13, CHMP1B, PSORS1C2, TMEM255B, GALNT10, FNDC1, DTNB, SCARB2, SLC38A1, KDM3A, DNAJB9, PCDHB14, LARGE1, CASP5, F2RL2,
CNTN4, SGSM2, SPATA20, C1D, LMBR1L, ZBTB10, TANGO2, ATF6, VAT1, REEP5, MTMR3, MAPK3, PRNP, DSPP, CTSO, GLB1L, LRP10, PDE1A, HHAT, LDAF1, WIPI1, ZFAND5, NCSTN, NIPSNAP3B, TM7SF2,
PPFIBP1, CAMK1G, CFH, EFR3A, SPNS1, DLX5, IGF2R, TMEM150A, PTN, RUNX1, MYO1D, SNX19, ACSS3, STAT3, GBA1, GLB1, ARHGAP5, DMGDH, STARD5, UXS1, SIDT2, BEX2, PLCL1, COQ10B, CCDC106,
CASP4, APP, SERINC3, RANBP9, LMBRD1, EFNB2, TENM4, ITPKC, TJP1, GSN, ACOXL, PBLD, PROS1, SEL1L, BBLN, PSG5, KDSR, B3GALT1, TAFA2, RAB6A, PCDHGA6, SLC16A4, HGSNAT, HM13, C1QTNF5,
VWCE, MMP19, MYCBP2, TRAPPC14, YAP1, SYT14, EXT2, CRTAP, PTHLH, DELE1, SPSB1, MRC2, DHCR7, PRKG1, HEXA, MRAS, PCDHGA7, CCDC85A, HOMER1, STRIP1, PLXND1, FHDC1, MSANTD4, AGXT2, FAM13B,
ADGRL2, NFE2L1, PLAT, EPHA3, DNAJC4, AFF3, TMEM132B, ZIC2, TSSK2, CACNA1C, MMP11, ESPNL, NAGLU, CD99L2, CUL7, RNASET2, RAB30, CTSD, MAN2B1, LIMK1, PLCD1, HNMT, ZC2HC1A, HLA-E, ECM1,
STS, PERP, THNSL2, PCDHB10, MAN1B1, STIM1, ST6GAL2, JMJD8, MROH1, OSGIN2, INSYN2B, NFASC, TAX1BP3, PIP4K2C, VAMP2, ESYT2, IRX2, NECTIN3, TCF25, ATP9A, MICU1, H2AC6, DNPEP, IFITM2, ATF6B,
FKBP9, TMEM59, ZHX2, TFAP2A, DSE, SH3BGRL, RAB31, SPRY2, HTRA1, KCNE4, GPX1, SLFN5, SHC4, SNX30, NATD1, ULK1, RNF146, NCOA2, DNAAF3, PCSK2, GSTM2, EDA2R, P3H3, PPM1L, TRANK1,
WBP2, RAB2B, SMARCB1, ID4, HEPH, CYBRD1, RPRM, G6PC3, HCRTR1, PLSCR4, PPP1R21, SOS2, BMP1, JMY, RPL17-C18orf32, PLBD2, FBXO32, TLCD4, TBX3, DIXDC1, STX7, MDM2, AHCYL2, PEBP4, DHRSX,
RASA4B, ERGIC1, SLC2A11, NIPAL2, MXI1, SLC39A6, COL19A1, CD276, SDC2, ZCCHC14, SCGB1D1, MGAT4B, ARHGAP32, VPS13A, ABCA7, ANXA4, PBXIP1, CPQ, MMAB, C14orf132, RASA4, ZNF135, ZCCHC18, USP46, ATP6V1G1,
ITFG1, RAET1G, UPP1, PFKFB2, STAT1, SMPD1, TES, GPX4, PPP1R3B, IFITM3, AFAP1L2, MFSD1, ARSG, ASPN, ING4, RNF44, FOXN3, ZBTB47, PAMR1, PRKG2, PCYOX1, ACD, BEX4, FKBP10, SCPEP1,
MEF2A, BECN1, PNRC1, EFR3B, SHISA4, TMEM8B, SSC5D, EPC2, DDOST, DOCK7, CCN2, SIAE, GNPTG, AP3S2, SERTM2, SFMBT2, TMEM127, SRD5A3, ABCA2, ATP1A4, PRCP, LAMP1, CD81, ANO10, S1PR1,
GDF10, WBP1, FHIP2B, CYFIP2, F2R, NUCB1, CHRM2, COMT, PLCD3, PCDHGA2, MEX3B, ABCA9, TENM3, KCNA3, VAMP3, IL13RA1, TBC1D16, LHPP, SEMA7A, HOOK2, IGFBP4, TP53I3, CDK14, ITGA11, WASHC2C,
TNFRSF14, RUBCNL, HIVEP1, YPEL2, ARHGAP24, GAS7, PCCA, PCDHGB3, PODN, SIX4, PEPD, SLC29A4, SARAF, IFITM10, EFEMP2, FHIP2A, APOE, SERINC1, SFRP4, CDPF1, ADGRL4, CYP2E1, SPRY4, HINT3, INPP4B,
BBS2, SUSD6, C6orf89, RCAN2, EDNRA, MFSD11, GRN, SERINC2, ANTXR1, DUSP22, TSPAN2, TBC1D17, PCDHGA1, DENND10, SLC10A3, GPR137C, SMIM10L2B, CSTB, DYRK3, RUSF1, NISCH, FBLN5, TMEM205, TGOLN2, SLC26A11,
CTSK, NPY1R, CYSTM1, EPHX1, MAP1LC3B, YPEL5, NR1D2, AP5Z1, PGR, ATP6V0A1, LMF1, MPZL1, BDH2, MAN1C1, ATP6AP2, LNX1, BLOC1S2, ATXN1, CD55, SEC61A1, TIMP2, CAMK1D, ZNF251

Gene list: GSE220806 0 V 3 PROGESTERONE HUMAN
Study: GSE220806
